alprenolol
Homo sapiens, DSigDB

Evidence: expression signature from Connectivity Map microarrays

Down in HL60 cells (4):
RNF125, GNL3L, WSB1, ATM

Up in HL60 cells (1):
- LINC00273 (long independently transcribed non-coding RNA 273)

Down in MCF7 cells (1):
AP1S1
